CPC008 HEPG2 6H-kuc104131 kuc104131n-10.0
Homo sapiens, Enrichr library LINCS L1000 Chem Pert

Set type: genes differentially expressed after treatment with a drug or compound
Resource: https://clue.io/

Up-regulated or higher (58):
REX1BD CPN2 ASS1 CD164 CYP51A1 FAM149B1 JPT2 CCR9 GP9 ADCK2 SH3BP5 APBA1 ERG ALG12 ADH5 PDE4DIP DNAJC9 DDX19A UTP14A SLC5A6 BMP10 EPOR C1orf35 ANGEL2 SIRT3
AKR1B1 SMG7-AS1 NUSAP1 ARIH1 CEP97 CHD8 FSTL3 LAP3 CAPN10 ACKR4 FOXJ3 ICMT ASIC2 PTPN21 PPIA GPATCH8 CEP57 SLC14A2 HBS1L CEP85 ATXN10 CLEC4M ASB6 CARMIL1 ATP1A1
CLDN15 CDC40 BCL2L10 ACSBG1 APBB2 ARID1A IL6ST GPR137

Down-regulated or lower (35):
- TRPM3 (transient receptor potential cation channel subfamily M member 3)
- AAK1 (AP2 associated kinase 1)
- EIF4B (eukaryotic translation initiation factor 4B)
- CACNG2 (calcium voltage-gated channel auxiliary subunit gamma 2)
- DOCK6 (dedicator of cytokinesis 6)
- TEAD3 (TEA domain transcription factor 3)
- FBXO5 (F-box protein 5)
- ID3 (inhibitor of DNA binding 3)
- PRLH (prolactin releasing hormone)
- ATN1 (atrophin 1)
- CCND3 (cyclin D3)
- NOP14-AS1 (NOP14 antisense RNA 1)
- ITCH (itchy E3 ubiquitin protein ligase)
- DSG2 (desmoglein 2)
- KRTAP9-9 (keratin associated protein 9-9)
- ERAP1 (endoplasmic reticulum aminopeptidase 1)
- DNAJC1 (DnaJ heat shock protein family (Hsp40) member C1)
- PRDX6 (peroxiredoxin 6)
- ID4 (inhibitor of DNA binding 4)
- KCNK15 (potassium two pore domain channel subfamily K member 15)
- AKAP9 (A-kinase anchoring protein 9)
- ANKRA2 (ankyrin repeat family A member 2)
- DDX27 (DEAD-box helicase 27)
- ENOPH1 (enolase-phosphatase 1)
- ANK2 (ankyrin 2)
- CBFA2T2 (CBFA2/RUNX1 partner transcriptional co-repressor 2)
- LOX (lysyl oxidase)
- GNPDA1 (glucosamine-6-phosphate deaminase 1)
- DPM3 (dolichyl-phosphate mannosyltransferase subunit 3, regulatory)
- ARHGAP15 (Rho GTPase activating protein 15)
- FGF14 (fibroblast growth factor 14)
- AOX1 (aldehyde oxidase 1)
- DNTTIP2 (deoxynucleotidyltransferase terminal interacting protein 2)
- IL13RA1 (interleukin 13 receptor subunit alpha 1)
- GJD2 (gap junction protein delta 2)
